BRD-K50140147_NVP-TAE684_HS578T_3_h_0.04_um
Homo sapiens, Harmonizome dataset LINCS L1000 CMAP Signatures of Differentially Expressed Genes for Small Molecules

Set type: small molecule perturbation
Association: gene-small molecule associations by differential expression of gene following small molecule perturbation
Measurement: gene expression by L1000 assay

Increased expression (30):
MICAL2, QPCT, AQP1, LXN, CD24, SLC3A1, TRAPPC4, AMIGO2, CPA3, SPON1, ZSCAN18, CA12, S100A8, SDC2, XIST, DSP, MAP7, HEY1, ZNF586, EFNB2, SLC37A4, MT1M, NEFL, MEF2C, SLC25A14,
SFN, GJA1, 1060P11.3, FGFR3, EZR

Decreased expression (27):
- ALDH1A3 (aldehyde dehydrogenase 1 family member A3)
- AZGP1 (alpha-2-glycoprotein 1, zinc-binding)
- C14orf132 (chromosome 14 open reading frame 132)
- CCL5 (C-C motif chemokine ligand 5)
- CLIC3 (CLIC family member 3)
- CTSC (cathepsin C)
- CXCL11 (C-X-C motif chemokine ligand 11)
- CXCL6 (C-X-C motif chemokine ligand 6)
- FXYD3 (FXYD domain containing ion transport regulator 3)
- GABRP (gamma-aminobutyric acid type A receptor subunit pi)
- HOMER3 (homer scaffold protein 3)
- HSPA2 (heat shock protein family A (Hsp70) member 2)
- IFI27 (interferon alpha inducible protein 27)
- IL32 (interleukin 32)
- IL6 (interleukin 6)
- IRS2 (insulin receptor substrate 2)
- KRT17 (keratin 17)
- KRT23 (keratin 23)
- MMP10 (matrix metallopeptidase 10)
- MUC5AC (mucin 5AC, oligomeric mucus/gel-forming)
- NEBL (nebulette)
- PDZD2 (PDZ domain containing 2)
- PSCA (prostate stem cell antigen)
- S100P (S100 calcium binding protein P)
- SFRP1 (secreted frizzled related protein 1)
- SLC6A14 (solute carrier family 6 member 14)
- SORD (sorbitol dehydrogenase)
